Gene set: PSME3IP1
Species: Homo sapiens
Database: Harmonizome dataset CM4AI KOLF21J CRISPRi Gene Perturbation Atlas
Description: proteasome activator subunit 3 interacting protein 1 (NCBI Entrez Gene Database, 80011)
Set type: gene perturbation
Association: gene-gene perturbation associations by differential expression of gene A following perturbation of gene B
Measurement: gene expression by RNA-seq

Increased expression (245):
DNAJC5G, DEFB134, NRROS, PSCA, HEPACAM2, GRIN3A, DPPA3, ABCB1, ARMCX5-GPRASP2, ARSF, TAL1, LRRD1, NAPSA, ZNF467, CES3, PLIN4, SSTR5, GABRD, NR1I3, ANKRD55, CCDC197, ACP4, FCER1G, ZC3H11C, GRM2,
GJC2, TTLL10, TIE1, CXCL13, CYP4A11, XCL1, BTLA, RAX, TM4SF20, CABP4, PPBP, TEX13B, RNASE9, ERAP2, IL31RA, MUC6, NDST4, OLFM4, GRIA2, SLC10A5, HBZ, C1GALT1C1L, LGALS4, LGALS2, COPZ2,
CPLX4, CPLX3, SP6, CRH, PCDH8, TRPV5, LDHC, OIT3, ASPA, TDO2, TRAT1, CRYGN, GNLY, LOC107986837, MYH4, SPATA31C1, PDF, LY6H, KCND3, VSIG2, GATA5, PRDM7, CSAG3, CLDN16, STYXL2,
SAXO3, OR56B2, SPATA31H1, H3C13, RHEX, H3C14, H2AC19, KASH5, CLXN, OOSP1, VCX3A, CCR3, SLC22A11, SYCP2, WEE2, CFHR4, HLX, SLC6A19, CARD18, CHRNG, AKR7L, PTTG2, LIPF, C1QL2, OVOL3,
CACNA1S, NPIPB9, CXCL14, TUBA3D, PCDHB11, NKX2-2, SECTM1, SERPINA11, CDH19, MORC1, PHOSPHO1, KCNC2, NANOGNB, NGFR, IL1B, HSPB9, ANKRD62, CDK20, DHH, KISS1, ACSM4, PPP1R14D, ECM1, TIPE2, FBXL22,
KCNK3, ERICH3, DSC1, CPA2, HKDC1, APOC2, CLEC4D, KLF2, MAP3K19, CYP2A6, GLOD5, FAM209B, CTAGE4, TTC9B, C11orf97, APBB1IP, LMOD2, LMOD3, CEBPE, CHRNA6, SLC17A3, FOXG1, CFI, PHGR1, GPR179,
RIPK3, CLEC2A, CD34, FXYD2, MEIS2, MEIG1, HPGDS, FAM81B, DDN, SFTA2, PRSS21, TGM6, CARD9, CTSE, PRSS33, IL9R, OR56B1, LAMP5, ALOX15B, CD8B, RGS4, MAPK8IP2, C10orf90, TMPRSS12, ANKRD33,
C3orf62, BCO2, CYP3A43, REC114, HSD17B1, LOC107985101, PTX3, STAR, BCCIP, H2AC14, RRM2B, ZDHHC21, PELO, SYDE1, STRIP1, IDE, CHST9, LIF, SLCO2A1, PXDC1, KLHL10, NAP1L5, DNAJB7, LGR6, CLIP2,
GRHL3, SART1, IKZF4, TXNIP, ANKRD36B, NBPF12, ST8SIA6, LCK, TMEM179, GOLGA8R, PODNL1, TBX10, IRF4, CNTNAP2, DYNLT1, ELL3, ANXA2, ACOXL, ZDHHC8, TAOK1, TOB1, WDR47, CANT1, CHCHD2, MT1G,
VASP, ZNF649, MT1X, MGA, NCOA5, FBN3, RFPL2, ZMYND11, LRRFIP2, SPDYA, FBXO28, SATL1, FLT4, RIMS1, ZNF808, CDH3, NME9, TAFA3, AKAP1, USP19

Decreased expression (130):
ALX1, GNAT2, OR2A42, GDF3, XIRP2, SLC5A11, MAB21L3, WNT3A, ZNF669, CER1, USP50, BRDT, FOXJ1, FADS6, TGM4, BMX, TMEM213, GLUD2, NPIPB15, GP1BA, SERTM1, SYCP1, PCDHA11, SHC4, CSDC2,
NAT2, ADGRG3, HTR1B, GPRC6A, RAG1, LHFPL7, GTSF1, CNTFR, MINDY4B, LYSMD2, ZAN, EPHA5, MORN5, CATSPERT, GLIPR1L2, CHTOP, MFSD12, EXTL2, TMEM165, GBA3, H2BC26, ZNF284, H2BC12, FERMT3, AOC2,
PCSK1, MRPL20, VTI1A, PRSS23, CALCRL, PIP5K1A, CDK2, DFFB, MEIS3, RGS9, RBM4, CTDP1, C1QTNF12, RADX, SCN4B, LEFTY1, MAL2, SRSF12, HAAO, PSME3IP1, TPMT, LZTS3, TBC1D9, MRS2, ATP8A2,
TMEM33, TTC39B, C2orf80, FRZB, TOR4A, SNAP29, TOP6BL, STKLD1, CSF1, TAF1B, NGF, SMC1B, TSTD2, BCL6B, ZNF813, SNTG1, RAB11FIP5, SLC17A7, PSD4, RAC2, MIS18A, CCDC138, STK33, PTPRA, RNF24,
RMI2, H3C12, MTRF1L, LTO1, NDUFB9, ZNF860, SLC10A7, NOAZFP, HYDIN, GOLM2, ENSA, VPS53, ZDHHC17, MTFR1L, TDP1, SSH2, CYP1B1, SARNP, KLHL12, IPMK, CDIN1, SEPTIN4, SHARPIN, FOSL1, CYLD,
TRNT1, ENTPD5, LHFPL4, EIF2S2, RYK
